BRD-K43909206
Homo sapiens, Harmonizome dataset LINCS L1000 CMAP Chemical Perturbation Consensus Signatures

Set type: small molecule perturbation
Association: gene-small molecule associations by differential expression of gene following small molecule perturbation
Measurement: gene expression by L1000 assay

Increased expression (186):
RAB27B UGGT1 KDELR2 CMPK1 CSNK1G3 GATA1 TWSG1 PTBP3 HAMP FUT1 CYP2E1 POU3F4 NABP1 TRIM13 BUB1 TRAK2 HOXA1 CKAP2 SPTSSA IMPACT ROCK1 CDK8 KCNMA1 CEP76 B4GALT5
MTSS2 ANKRD36 HBBP1 ZNF460 BCL7B SMC2 CCDC186 POLR2B SPA17 CXCL6 AFF3 PSMG2 RS1 CTAG2 TSSK1B PRDX4 MRFAP1L1 GABRP STK3 SERPINF1 TEX30 SPP2 BMI1 HDAC2 EVI5
CCN5 AQP1 CDK1 RDH14 PDCD10 CYP2A6 PRSS23 SEMA3D SP4 MAP9 DHPS HOXD10 MGAT5 THAP12 CDR1 EFHC2 KLHL11 CPAP AASDHPPT PON1 PCK2 PRRX1 UPK1B RACGAP1 AOX1
CCDC40 PRKAB2 HMGXB4 C1QTNF1 IL4 ADH1A KPNA3 ABCD3 SLC27A5 SNAI2 NDC80 NUP50 DDHD2 CABYR USP1 PPAT NTN3 KIF26B METTL4 CNGA1 HAS2 KRT13 RAP2C RFX7 NYNRIN
DLEU1 ZMYM6 ANKRD12 FAM149A WFDC8 CD22 SLC14A1 DCLRE1A NRN1 TFR2 LEPR PCP4 P2RX6 KRT24 COPS4 GFI1B NLGN4X BTC SLC30A5 CR1 SRP54 RIBC2 GNAL DEPDC1 UBXN4
PPP1R2C NRG1 ICAM4 AGBL5 ST7 CDC27 ARF4 OSBPL11 MALT1 PTTG3P ALAS2 RAD23B ITGAM PIAS2 KRT23 ATP4B GRP BAG4 IKZF3 C1GALT1 ALG5 ZNF165 SERPINA4 NDST4 BTG4
AZF1 HGFAC PRRC1 ALDH3A2 HERC2P3 RANBP9 TKTL1 DERL1 TXNL1 NBAS KLF1 RNF6 PJA2 RMC1 AKR1C2 PAGE4 ACOXL NAA50 LTBP1 LPAL2 ANP32E CCL21 MINPP1 MPIG6B GRHPR
F13B TLX3 GYS2 PPP1R8 MOSPD1 API5 RYK FIP1L1 MMADHC HOXD11 BRDT

Decreased expression (220):
FOS, GADD45B, JUNB, KCNA4, RAB3B, SIRT7, NUP93, PLK3, PLA2G7, HGS, ZBTB24, APOLD1, TRADD, UBIAD1, DUSP1, APRT, INPP5K, FAM222B, RNF186, GDPD2, H3-3B, SAP30BP, ATP5MC2, SLC8B1, GPS1,
R3HCC1, GPA33, RUFY2, SYNGR2, PLXNA2, NFKBIA, GREB1L, ACTN4, WDR45B, RPS6KA1, NGRN, STOML1, NINJ1, PLIN3, PSME3IP1, FLT1, OAZ1, GPRASP1, TBCB, SERPINA1, THSD7A, CIB1, WNT10B, PMVK, MUTYH,
BAG3, ZC3H7B, HNF4G, ATG7, RTL8C, CTSA, INTS11, UAP1L1, TLN2, KCNK12, KLF6, RABEP2, AATF, DNAJC22, MTG1, CHMP6, SEZ6L2, CSNK1D, TLE1, FAIM2, SOBP, DRG2, NR4A3, ATP6V0E2, LSR,
RNH1, IKBKG, LRCH3, CUX1, MICAL1, PCDHGB5, DNAJA4, SIRT6, HSPA6, STX1A, P2RX4, DNPEP, MYO1A, ARF3, MAPRE2, SLC38A7, CCDC22, MSL3, OR12D3, BEX1, MVP, RTN4, PGS1, BIN3, FKBP15,
FRAS1, TNIK, ATP5PD, CASP5, MTMR14, ZFP36, FLVCR2, DCLK2, AMDHD2, NR4A1, OGFOD1, NAT9, CFDP1, HIBCH, KRTAP5-8, IQGAP2, PPP1R15A, LRRC31, EIF3K, ATP13A1, HAPLN1, EGR1, FBRS, CTSE, DUSP2,
BCAP31, ATXN2, PTPRR, CAMTA1, AGRN, MRPL12, NETO2, IKBKE, HTN3, SGSH, TAOK3, TAS2R7, ESM1, BCS1L, TXNRD2, RASAL1, GUCY2C, ADGRG1, SLC38A1, FASTK, CARD10, AAMP, MUC3A, MYO15B, BCKDK,
MOBP, JPT1, PPIP5K1, FGF13, FA2H, PRKCA, SCN3B, PFN1, MBOAT7, PTBP1, CYBC1, TIAM2, CRYBG3, ADM, EFNA3, FAR2, IER3, KXD1, HES1, HIVEP3, PGLS, LPP, NPDC1, MACF1, RRP12,
OXA1L, FOSL2, AKR1A1, ITGB4, ERAL1, SPATA2L, DUSP8, SOCS1, ARAP3, POLR2E, ARHGDIA, HSPB1, PUS1, KATNB1, PPRC1, TACC2, EPS8L3, GAA, HSPA1A, MYH9, NUDT18, SFXN3, ARHGAP33, GRPR, PFKP,
TAC1, MTCH1, TLCD3A, CD93, DET1, GABRG2, ATP6V0C, CACNA1D, VIL1, U2AF2, MAPK3, PPFIBP2, MAS1, ATXN8OS, AP3D1, GLA, TUBBP5, GNB2, CARHSP1, HGH1
